T-Bet Stat6 Il-9-Mediated Dermatitis-Like GSE156288 1
Mus musculus, Enrichr library RNAseq Automatic GEO Signatures Mouse

Study: GSE156288
Set type: genes differentially expressed between conditions of a GEO RNA-seq study

Up-regulated or higher (250):
Rcc1, Tnip2, Ccr2, Lap3, Grwd1, Gbp5, Il4, Mpzl2, Spout1, Usp6nl, Ppif, Pum3, Gramd1b, Atad3a, Wdr55, Il17f, Ftsj3, Ece1, Ngly1, Gnl2, Apex1, Serpina3f, Ccl1, Gtf2f2, Zmynd19,
Usp1, Hk2, Mmp13, Serinc5, Sec14l1, Ahcyl1, Slfn10, Cdk5r1, Slc61a1, Runx2, Slc7a5, Arnt2, Bysl, Elp1, Sgsm3, Arl5a, Nat10, Ndufaf4, Cluh, Mfhas1, Pou2f2, Rhbdf2, Gemin5, Dock11, Zeb2,
Il21, Rab27a, Vps54, Map3k5, Nle1, Fndc3a, Rragd, Nsun2, Bcl3, Prag1, Tsr1, Chn1, Shtn1, Atf6, Wdr3, Pwp2, Ptpn4, Scn1b, Dlg2, Trmt6, Piezo1, Scg2, Ipo4, Elac2, Niban2,
Ifng, Coro2a, Mtap, Sphk2, Ifrd2, Smim3, Ebna1bp2, Aen, Ppa1, Dhx33, Txnrd1, Sack1g, Pno1, Dnajc2, Smyd5, Tomm40, Angptl2, Ctsz, Tnip3, Prdm1, Ecel1, Ctps1, Adam19, Tspan5, Heatr1,
St6galnac4, Shmt1, Cxcr6, Kpna6, Gnptab, Sbno2, Polr3d, Srm, Ccl3, Gzmb, Nol10, RP24-560O24.2, Rrn3, Irf8, Nol8, Rrp1b, Lrch1, Stat5a, Wdr75, Slc19a1, Chmp4b, Urb1, Etv6, Hmgn2, Sptlc1,
Bcat1, Mpzl3, Foxj3, Kcnk5, Stard3, Vsir, Wdr12, Nol9, Malt1, Ercc1, Rab11fip3, Mmp10, Otud4, Alcam, Cdk6, Mrps2, Polr3e, Naa25, Ccl20, Dis3, Dnaja3, Slfn2, Larp4, Lpxn, Noc3l,
Sphk1, Sik3, Gls2, Utp18, Pes1, Ccl4, Noc4l, Iars1, C1qbp, Nsun5, Dnajc11, Sdad1, Sema7a, Ddr1, Lag3, Nop2, Polr1b, Camk2d, Nol6, Adsl, Wdr43, Serpina3g, Batf, Gcc1, Il10,
Zfp827, Xpot, F2r, Ankrd28, Utp4, Mdfic, Bltp3b, Usp31, Gpm6b, Il18rap, Ctnna1, Tbx21, Glrx, Tigit, Mettl13, Dhx37, Cobll1, Rrp12, Ddx18, Eaf1, Knop1, Perp, Gpr146, Pou2af1, Git1,
Sgms2, Gcnt1, Nol11, Il13, Socs2, Esf1, Slc25a51, Uck2, Maf, Ccr5, Iigp1, Snx9, Eif5b, Trmt61a, Ncs1, Fyn, Pus7, Il3, Havcr2, Wdr46, Ipo5, Sv2c, Slc37a2, Rrp9, Il1rn,
Tars1, Dock4, Abce1, Utp6, Tmem201, Sytl3, Polr1a, Chchd4, Mybbp1a, Ddx27, Noc2l, Pgs1, Gm21092, Nop16, Il2ra, Ksr1, Cpd, Klhl21, Wdr77, Egln3, Rrp15, Larp1, Dkc1, Tnfsf8, Slc15a3

Down-regulated or lower (250):
4930523C07Rik, Abca2, Abcc4, Acp5, Actg2, Actn1, Adcy7, Adgre5, Adgrl1, Adora2a, Ahnak, Akap9, Arhgap4, Arhgap45, Arhgap9, Arhgef1, Arhgef6, Arl13b, Arl2bp, Arl5b, Arl5c, Armcx2, Armcx4, Arrb1, Asap1,
Ass1, Atad2, Atg2a, Atp1b1, Atp2a3, B4galnt1, Bcl6, Bex3, C2cd5, C9orf72, Calcoco1, Card11, Cat, Cbarp, Ccnd3, Ccr7, Ccr8, Cdk19, Celsr1, Cep164, Cerk, Cers6, Chchd3, Chd2, Clip1,
Cnst, Crim1, Csrp1, Cux1, Cxcr4, Cyfip2, Ddb2, Ddx3y, Dennd4a, Dgka, Dlg4, Dnajb2, Dnajb4, Dock8, Dock9, Dtnb, Dusp10, Dusp14, Dusp16, Egr3, Elovl5, Emb, Eno1b, Ephx1, Ergic1,
Ets2, Evl, Ext2, Fam168a, Fam43a, Fermt3, Fosb, Foxo3, Frat2, Fyb1, Galnt6, Glipr2, Gltp, Gm14586, Gm28661, Gpr171, Grk2, Gypc, Hadh, Hectd4, Helz, Ifnar1, Ift80, Ikbke, Il27ra,
Il9r, Inpp5d, Ints6l, Irag2, Itga4, Itga6, Itgb7, Itm2a, Itpkb, Itpr3, Jakmip1, Jmy, Jund, Kcnab2, Kcnf1, Klf4, Kmt2c, Ldb1, Lgals9, Limd2, Lmna, Lpin1, Lsp1, Macf1, Map4k1,
Map4k2, Mbd5, Mboat7, Mgat5, Mical3, Mideas, Mknk2, Mllt3, Mob3a, Mppe1, Mprip, Mroh1, Mvb12b, Mxd4, Myo18a, Nab2, Ncoa1, Ndrg3, Neurl3, Nlrc3, Nr4a2, Nup210, P2ry10, Pacs1, Parp3,
Parvg, Pcnt, Pdcd4, Pecam1, Phf21a, Pianp, Pik3r1, Pkn1, Plcb2, Pnpla7, Ppm1h, Ppm1m, Ppp1r12b, Ppp2r5c, Prdx2, Prex1, Prkacb, Pkd1, Psen2, Ptger1, R3hdm4, Rab37, Ramp1, Rassf3, Rgl2,
Rgs10, Ripor2, Rnf123, Rnf213, Sapcd1, Saraf, Scd2, Scml4, Sesn3, Sh3bp1, Sidt1, Sik1, Sipa1l3, Skap1, Ski, Slamf7, Slc12a6, Slc28a2, Slc35d1, Smpdl3a, Socs5, Sorl1, Sp100, Sp110, Spock2,
Sptbn1, Srgap2, Ssbp3, Ssh1, Ssh2, St8sia1, St8sia6, Stat6, Stim1, Stk39, Stk4, Svil, Syne1, Sytl1, Tcf7, Tcp11l2, Tecpr1, Tex2, Tfdp2, Tgfbr3, Tinf2, Tle5, Tmem164, Tmem243, Tmx4,
Tnfrsf19, Tnik, Tnk2, Tnrc18, Trp53inp2, Tsc22d1, Tsc22d3, Tspan13, Ttc28, Ttyh3, Tuba1a, Tut4, Ubald2, Ube2h, Usp2, Vav2, Vps13c, Vps41, Was, Wdtc1, Whrn, Zbtb10, Zc3hav1, Zer1, Zfp516
